Gene set: CPC006 HT29 6H-cyclosporine-10.0
Species: Homo sapiens
Database: Enrichr library LINCS L1000 Chem Pert
Set type: genes differentially expressed after treatment with a drug or compound
Resource: https://clue.io/

Up-regulated or higher (32):
ACP1 ACTN2 ADH5 APOC4 ASMT BATF BRCA2 C5 CCDC144A CCL25 CDHR1 CHST5 CNTN1 CRTAP DSG2 EPN2 EPOR ERLIN1 FGA FRS3 FSCN1 GCAT HLF INHBE JUN
NAXD NOTCH1 PLS1 POLD4 PRKAG2 SSBP2 TRIM13

Down-regulated or lower (3):
- DNMT1 (DNA methyltransferase 1)
- LST1 (leukocyte specific transcript 1)
- SFRP1 (secreted frizzled related protein 1)
